Organism: Mus musculus
Source: Enrichr library HDSigDB Mouse 2021
Set type: gene signatures collected for Huntington's disease research
Resource: https://www.hdinhd.org/

Genes (341):
Abca1 Abcd2 Abcg2 Abhd14b Acsl6 Acyp2 Adgra3 Agl Agtrap Ahi1 Aifm2 Ak7 Akain1 Akr1a1 Alg2 Ankrd45 Anln Antkmt Anxa5 Apmap Apoe Arhgap42 Arid5b Arl4c Asb16
Atat1 Atg7 Atp1b1 Atp6ap1 Atp6v1f Atraid B2m Bahcc1 Bcap31 Bend3 Bex1 Bex3 Bid Bnip2 Bphl Brinp3 Camk2d Casp7 Cast Cbx4 Ccdc122 Cd200 Cd81 Cdc42 Cdca7
Cdh18 Cdhr3 Cers2 Chl1 Cirbp Cited2 Clasp2 Commd3 Copa Coprs Cox6b1 Cox7b Cst3 Cxcl14 Cxxc4 Dcx Ddc Ddx3x Ddx5 Degs1l Dhrs1 Dhtkd1 Dis3 Dld Dleu7
Dmxl2 Dnajc15 Dnm1l Dock7 Dpp10 Dpy30 Dpysl3 Drap1 Dsp Dstn Ece2 Echs1 Eci3 Eif2ak2 Eif4a2 Eif5 Emx2os Enah Endod1 Enkur Entpd5 Ergic3 Etfbkmt Etfdh Extl2
Ezr F3 Fabp7 Faf1 Fah Fahd2a Faim2 Fam3c Farsb Fat1 Fbxo44 Fez2 Fign Fkbp14 Fmc1 Fnbp4 Fus G6pc3 Gabra1 Gabrg1 Gap43 Gas5 Gcsh Gdi1 Gemin7
Ggact Glrx Gnai2 Gng3 Gng4 Gng5 Gprasp1 Gprasp2 Grtp1 Gstm2 Gsto1 Gtf3c6 Hadh Hdac1 Hes6 Hexb Higd2a Hint1 Hmgn3 Hmgn5 Hsd17b11 Hsdl2 Hspa8 Ifngr2 Ift22
Igsf10 Ildr2 Insyn2b Itgav Kif5b Klhdc2 Klhl4 Lactb2 Lamp1 Laptm4a Laptm4b Lgals8 Lpp Lrrc9 Lrrn1 Lrrn3 Maoa Maob Marcks Marcksl1 Metap2 Mgst1 Mif Mmp11 Morf4l1
Morf4l2 Morn2 Mro Mrpl39 Msrb2 Myl6b Myo6 N4bp2 N4bp2l1 Nagk Nbdy Nceh1 Ndrg2 Ndst3 Ndst4 Ndufa12 Ndufb3 Ndufb8 Ndufc1 Ndufc2 Nedd8 Nek7 Nf1 Ninj1 Nova1
Olig1 Omg Onecut1 Parva Pcbd2 Pcdh10 Pcdh11x Pcdh19 Pcdh20 Pcdhb17 Pcdhgc3 Pcsk1n Pdia3 Phyh Plaat3 Plekhb1 Plekhg2 Pmm2 Poglut3 Polr2a Polr2b Pou4f1 Praf2 Prdx1 Prdx2
Prdx4 Prex2 Prkra Prnp Prpsap1 Prr13 Prune2 Prxl2a Psat1 Psmc6 Psme1 Psme2 Ptprz1 Pygb Pyurf Rabac1 Ralgapa1 Rbm11 Rbm28 Rcn2 Rdx Reep5 Rest Rgs19 Rida
Romo1 Rpl39 Rprm Rufy3 S100b Samd14 Sat2 Scaper Scarb2 Sccpdh Scg3 Scg5 Sdha Sdhaf4 Serinc1 Sf3b6 Sfmbt2 Sh3bgrl Skap2 Slc16a14 Slc18b1 Slc1a3 Slc25a38 Slc35b1 Slc6a1
Smc4 Smim26 Smpd4 Smpdl3a Snapin Snrpn Sod2 Sox11 Spaca6 Spcs1 Srp14 Srp9 Srsf5 Stat1 Stmn2 Syp Sytl2 Tagln3 Tanc1 Tatdn1 Tbca Tbcb Tceal3 Tceal5 Tceal9
Tcerg1 Tcp11l1 Thoc7 Timp2 Tmem147 Tmem183a Tmem196 Tmem229a Tmem238 Tmem245 Tmem278 Tmem43 Tmem59 Tmsb4x Tmx4 Tnnt2 Tonsl Tram1 Trappc1 Trmt2b Tsen15 Tshr Tspan31 Tspan6 Tubb2a
Uaca Ubb Usp54 Vdac3 Wls Wt1 Wwtr1 Xrcc5 Yeats4 Ywhaq Zc3hav1 Zcchc7 Zdhhc2 Zfas1 Zwint Zyx

Set: Genes Up-Regulated In dSPNs Of zQ175DN Vs HdhQ20 PMID32681824
Study: PMID:32681824
